Set: saquinavir-6246
Species: Homo sapiens
Database: Harmonizome dataset CMAP Signatures of Differentially Expressed Genes for Small Molecules
Set type: small molecule perturbation
Association: gene-small molecule associations by differential expression of gene following small molecule perturbation
Measurement: gene expression by microarray

Increased expression (99):
- AAK1 (AP2 associated kinase 1)
- ACKR5 (atypical chemokine receptor 5)
- ADCK2 (aarF domain containing kinase 2)
- AP1S1 (adaptor related protein complex 1 subunit sigma 1)
- APP (amyloid beta precursor protein)
- ARAP1 (ArfGAP with RhoGAP domain, ankyrin repeat and PH domain 1)
- ATP11A (ATPase phospholipid transporting 11A)
- B3GNT3 (UDP-GlcNAc:betaGal beta-1,3-N-acetylglucosaminyltransferase 3)
- BAHD1 (bromo adjacent homology domain containing 1)
- BAZ1B (bromodomain adjacent to zinc finger domain 1B)
- CABIN1 (calcineurin binding protein 1)
- CABP2 (calcium binding protein 2)
- CACTIN (cactin, spliceosome C complex subunit)
- CAPN9 (calpain 9)
- CEACAM7 (CEA cell adhesion molecule 7)
- CEP162 (centrosomal protein 162)
- CHD3 (chromodomain helicase DNA binding protein 3)
- CHRNA6 (cholinergic receptor nicotinic alpha 6 subunit)
- CORO7 (coronin 7)
- CTDP1 (CTD phosphatase 1)
- DIO2 (iodothyronine deiodinase 2)
- DOC2A (double C2 domain alpha)
- EPHA1 (EPH receptor A1)
- FGF2 (fibroblast growth factor 2)
- FKBP10 (FKBP prolyl isomerase 10)
- HIRA (histone cell cycle regulator)
- HLA-DPA1 (major histocompatibility complex, class II, DP alpha 1)
- HLCS (holocarboxylase synthetase)
- HLF (HLF transcription factor, PAR bZIP family member)
- HPS4 (HPS4 biogenesis of lysosomal organelles complex 3 subunit 2)
- HTR1F (5-hydroxytryptamine receptor 1F)
- IFT38 (intraflagellar transport 38)
- IL1R1 (interleukin 1 receptor type 1)
- IL1RAPL2 (interleukin 1 receptor accessory protein like 2)
- INPP4A (inositol polyphosphate-4-phosphatase type I A)
- INPP5B (inositol polyphosphate-5-phosphatase B)
- ITGB1 (integrin subunit beta 1)
- ITPKB (inositol-trisphosphate 3-kinase B)
- ITPR2 (inositol 1,4,5-trisphosphate receptor type 2)
- JAG1 (jagged canonical Notch ligand 1)
- KHSRP (KH-type splicing regulatory protein)
- LIME1 (Lck interacting transmembrane adaptor 1)
- LOC157562
- LPIN2 (lipin 2)
- LZTFL1 (leucine zipper transcription factor like 1)
- MAP4 (microtubule associated protein 4)
- MCOLN1 (mucolipin TRP cation channel 1)
- MEOX2 (mesenchyme homeobox 2)
- MYOF (myoferlin)
- NCAPH2 (non-SMC condensin II complex subunit H2)
- NF1 (neurofibromin 1)
- NIPAL2 (NIPA like domain containing 2)
- NUMA1 (nuclear mitotic apparatus protein 1)
- PBX2 (PBX homeobox 2)
- PBXIP1 (PBX homeobox interacting protein 1)
- PDCD2 (programmed cell death 2)
- PGAP1 (post-GPI attachment to proteins inositol deacylase 1)
- PHKA2 (phosphorylase kinase regulatory subunit alpha 2)
- PLA2G3 (phospholipase A2 group III)
- PLAT (plasminogen activator, tissue type)
- PLCB3 (phospholipase C beta 3)
- PLD3 (phospholipase D family member 3)
- PLEKHB1 (pleckstrin homology domain containing B1)
- PLXNA1 (plexin A1)
- PNPLA6 (patatin like domain 6, lysophospholipase)
- PPP3R1 (protein phosphatase 3 regulatory subunit B, alpha)
- PYHIN1 (pyrin and HIN domain family member 1)
- RAB5B (RAB5B, member RAS oncogene family)
- RABGAP1L (RAB GTPase activating protein 1 like)
- RANBP1 (RAN binding protein 1)
- RAPGEFL1 (Rap guanine nucleotide exchange factor like 1)
- REST (RE1 silencing transcription factor)
- RETREG1 (reticulophagy regulator 1)
- RNF122 (ring finger protein 122)
- RNF17 (ring finger protein 17)
- RPS6KA2 (ribosomal protein S6 kinase A2)
- SAYSD1 (SAYSVFN motif domain containing 1)
- SCAMP4 (secretory carrier membrane protein 4)
- SCAND2P (SCAN domain containing 2 pseudogene)
- SF3A1 (splicing factor 3a subunit 1)
- SGCE (sarcoglycan epsilon)
- SIRPA (signal regulatory protein alpha)
- SORBS2 (sorbin and SH3 domain containing 2)
- SRCAP (Snf2 related CREBBP activator protein)
- STOML1 (stomatin like 1)
- TAP1 (transporter 1, ATP binding cassette subfamily B member)
- TCF7L2 (transcription factor 7 like 2)
- TCL6 (T cell leukemia/lymphoma 6)
- TP53I11 (tumor protein p53 inducible protein 11)
- TRPV1 (transient receptor potential cation channel subfamily V member 1)
- TTC38 (tetratricopeptide repeat domain 38)
- UBE3A (ubiquitin protein ligase E3A)
- VIPR1 (vasoactive intestinal peptide receptor 1)
- WDR62 (WD repeat domain 62)
- WIZ (WIZ zinc finger)
- WNT16 (Wnt family member 16)
- XIST (X inactive specific transcript)
- ZCWPW1 (zinc finger CW-type and PWWP domain containing 1)
- ZMIZ2 (zinc finger MIZ-type containing 2)

Decreased expression (99):
AGBL5 AGL AIFM1 ANKRD40 ANKZF1 B3GNT2 BAG2 BAK1 BMERB1 BPNT2 BRIP1 C2CD5 CCN1 CFD CILK1 CLDN15 CLDN4 DENND4C EHD3 EIF2S3 EIF5A2 ERCC5 EXOC5 F3 FASTKD5
GDAP1 GINS4 GLB1L2 GLS2 GNA13 GPALPP1 GUSBP3 H2AJ HGSNAT HPSE IREB2 ISOC1 KCTD3 KIF18A LGALS3BP LRRC37A2 MAGEF1 MAGOHB MAP4K3 MAP9 MBTPS2 MED24 MRPL46 MSANTD2 MYL12A
NECAB3 NIP7 NTHL1 ORC3 OSGEPL1 PALS2 PARPBP PIGZ PMM1 POMZP3 PRMT7 PSMC3 PTTG3P PUS7L RAB23 RAB4B RABEP1 RANBP6 RARS1 RDH14 RNFT1 RPAP3 RTF2 RWDD3 SARS2
SCYL2 SGPP1 SNX16 STBD1 STEEP1 SUZ12P1 SYTL2 THAP7 TIMM50 TMEM115 TRIM25 TRMT13 TRNAU1AP UBQLN4 WARS2 WDR18 ZBTB10 ZBTB3 ZMAT3 ZMAT5 ZNF180 ZNF184 ZNF33B ZNF668
